Screen: Cell-essential genes in ORL-48
Species: Homo sapiens
Database: BioGRID ORCS
Description: Authors screened for genes whose KO resulted in decreased fitness in this oral squamous carcinoma cell line
Cells: ORL-48 (Oral Squamous Cell Carcinoma Cell Line)
Setup: Timecourse, 18 Days
Phenotype: cell proliferation
Library: Human Improved Genome-wide Knockout CRISPR Library (CRISPRn, knockout, Cas9)
Format: Pool, negative selection
Genes scored: 17997
Analysis: MaGeCK
Hit criterion: Score.3 (FDR) < 0.05
Study: Chai AWY (2020), PMID 32990596

Hits (1140):
PPP1R8, BRF1, PSMB5, CENPM, HMGCS1, RRM1, EIF1AX, RPS23, CRCP, NCBP2, LSM5, PHB2, ARFRP1, AP2S1, CHMP2A, RUVBL2, KIF23, RPL3, NOP58, RBMX, SF3B5, PRMT1, TOP3A, RPA3, TUBB,
RABGGTB, KIF11, AURKB, GPN1, POP5, POLR3B, SNRPA1, ATP6V1E1, UBA52, SMU1, MAD2L1, RPS19, PSMG4, CPSF3, POLR1F, LRR1, ERH, FAU, SACM1L, CCT8, PUF60, UBA1, PRPF38A, GGPS1, SNRPD3,
DNM2, DDX10, SEC13, GSPT1, RPE, YAP1, IARS1, POLR2B, RBX1, ARL2, PSMA6, WDR77, BUB3, RPL36, ATP6V0C, LSM4, POLR2F, ZFX, GINS4, GINS1, SOD1, FDXR, POLR2H, DDX47, MARS1,
ATP2A2, SF3B4, SPOUT1, COPB2, CSE1L, RPL13, CCAR1, RPL23, GNL3, PRPF19, SNRPD1, EIF2B4, SDHC, POLR2A, UBE2I, BIRC5, HSPA9, RRN3, TRMT112, GINS2, UBTF, INTS9, WDR18, PPIL2, PRPF31,
NRF1, ATP6V1B2, PSMD6, SRBD1, DBR1, CPSF2, COPS5, SSU72, GPN2, XAB2, POLR1C, YARS1, SF1, TRAPPC3, LTO1, PFDN5, PPP4C, ARPC4, ANAPC10, PELO, NAA50, GTPBP4, PCNA, SRSF2, RACK1,
GTF2H3, DDX21, RPS8, POP1, RPS9, DHDDS, ADAR, FNTA, UXT, DTYMK, GEMIN4, TRIAP1, VCP, CINP, THAP1, ERCC3, RPL11, PES1, CCT4, LSM7, ACTL6A, PGD, INTS11, SPC24, SRP19,
SARS1, ILF3, SNRNP25, RPP38, PGGT1B, YRDC, EIF2S3, RPL8, DTL, MAT2A, CTCF, DDX54, POLR3A, TSR2, OSGEP, RPS11, ELAC2, TRNT1, PDCD11, RAD51, RANGAP1, NUCLEOLIN, POLD1, CDC7, GPX4,
PYROXD1, RPS12, TEAD1, MED11, RFC5, LARS1, GEMIN6, VARS1, RPL28, THG1L, CIAO2B, CDC16, GNB1L, SF3B3, TIMM10, EIF3A, LAS1L, FDX2, CAD, ALG2, SNU13, CCT6A, GMPPB, DDX6, SPCS3,
TPX2, VPS28, CDC27, ALDOA, ATP6V0D1, CDC5L, DKC1, MYH9, SF3B6, XRCC6, IMP3, EIF3I, ARCN1, ATP6V1A, RAC1, NUDT21, CHEK1, PNPT1, TUT1, DHX15, CHMP7, CNOT3, RFC3, SRSF1, RBBP4,
MEPCE, URB1, RAN, UTP6, TICRR, NCAPG2, DHPS, IMP4, COPB1, POLR1H, MVD, ESPL1, CWC22, ZPR1, PSMA2, CENPN, COPZ1, TBCD, WDR75, PHB1, WDR73, SARS2, SNRPF, EIF3B, TUBGCP4,
SBDS, POLRMT, DDB1, HNRNPL, TONSL, PRPF38B, PRPF8, RINT1, EIF4A3, CDC123, NELFCD, POLR2E, METTL16, CMPK1, TBCB, PAK1IP1, ADSL, PSMA5, CLNS1A, ORC6, NOL6, RPL27A, GPKOW, PRELID3B, UFD1,
EIF2B2, TIMM13, CCNK, RHEB, RPF2, RACGAP1, LYRM4, RPL36A, LSM2, MARS2, DDOST, OGT, VMA22, HAUS6, PSMA7, SPC25, DCTN5, MCM2, DDX49, U2AF1, EIF3J, TSLIG1, SNRPD2, TFIP11, SRP54,
RPL18, GEMIN8, ELOB, PREB, RPA1, PSMD4, NLE1, ALG11, TAMM41, RCL1, PRMT5, DARS1, SRSF7, URM1, PDRG1, RPAP1, CHAF1B, BUD23, EXOSC2, NDOR1, NCAPG, UBE2C, NAA15, RCC1, MYC,
PKMYT1, DMAP1, SNRNP35, OSTC, PCID2, CDK1, DYNLRB1, SYMPK, DPH3, POLR3K, RIOK2, GTF2A2, NSF, GRWD1, TELO2, OIP5, RPS21, ISCU, TOMM22, TAF1C, ANAPC11, POLR2G, UPF2, CHCHD4, DUT,
PSMB3, TINF2, TOP2A, CPSF1, SASS6, TRMT6, MED20, PPWD1, PSMA3, RHOA, SUPV3L1, NUBP1, ACTR8, NUF2, TOPBP1, RPL37A, RNGTT, SMC4, IPO13, CKAP5, ARMC7, TANGO6, DAD1, KAT8, EIF6,
STX18, NHP2, MPI, NARS1, CUL2, CSTF3, ARIH1, SNRNP200, INTS2, COASY, CHMP6, UMPS, NOP16, ABCE1, RAE1, PSMD14, MRPL34, PPP2CA, ANAPC1, CLP1, UTP25, ELP1, RPS3, SIN3A, MARK2,
PPAN, RPS20, HAUS4, SCFD1, GNL3L, NIP7, DDX39B, SAMM50, TXNL4B, RRS1, MRPL28, MDN1, CDC37, MAD2L2, PMF1, CTDP1, NOP56, GRPEL1, SHQ1, TSEN2, SRSF3, EXOSC4, COPG1, QRSL1, PMPCB,
RPA2, EEF2, LIAS, H2BC9, DDX20, SPCS2, IGBP1, SRPRA, FCGR1BP, POLR1B, DNMT1, TEFM, ATR, NSMCE2, EIF2S1, SNF8, ETF1, CRKL, THOC5, RBM25, FARSB, NOC2L, SS18L2, TOP1, CDC23,
GALE, LUC7L3, PLK1, HNRNPM, FNTB, CDC6, BCAS2, CTPS1, NMD3, GARS1, ACTR2, PLK4, STN1, HEATR1, MTREX, TXNL4A, SART3, NIFK, HJURP, MCM3AP, RFC2, GUK1, TIMM29, ELAVL1, XRN1,
RPS4X, RSU1, TARDBP, POLD2, FBXW11, RAD51C, HNRNPK, PFDN2, TCP1, SPDL1, UBE2S, ABCB7, MAX, EPRS1, METTL14, COPA, RSL1D1, EIF4A1, SSB, THOC2, RPL14, RTCB, KPNB1, ALYREF, NUP85,
DLST, MED31, CRLS1, PPP1R11, POLA2, POLR2D, AFG2A, EXOSC9, ADAT3, PTPMT1, RPL30, TAF1B, PSMB4, HYPK, GTF3C1, ATP5F1A, PSMD2, MED6, TTC1, ECT2, RPLP1, HSF1, DDX1, SF3A2, ILF2,
ARHGEF7, EIF3D, RPL10A, WEE1, SMC1A, VRK1, GMPS, LSM10, NCAPH, NELFB, DDX56, RRP1, PHAX, POLE2, MRPL21, TPRKB, SSRP1, RPL35, MOCS3, COPE, PRPF4, HSCB, HAUS1, NVL, AARS1,
ATRIP, HNRNPU, ABT1, SNAPC2, RPL27, TTC27, TRAPPC8, CCT3, RPS7, RPLP0, CCT7, TUBA1B, SRFBP1, RPP25L, SNAPC1, PRIM1, NOL10, DNLZ, DNAJC11, KARS1, ELP5, SENP6, DDX18, INCENP, PSMB2,
COPS8, MCM5, TUBGCP2, PLRG1, UBL5, HMGN5, GPS1, NCBP1, PDCD7, ACTR10, BYSL, NAT10, DCTN3, NEDD1, CHAF1A, KCMF1, PAFAH1B1, DDX24, COPS4, STEEP1, NSL1, WARS1, PSMC3, PSMA4, ISG20L2,
NPLOC4, NUBP2, PWP2, GTF2B, ALG1, H2BC3, RRP7A, DOLK, HAUS5, UPF1, ELP2, LONP1, NUDC, CDC20, BOP1, SRP68, SNRPB, TUBG1, SRCAP, ATP6V1F, EIF2B3, TRMT61A, WNK1, PIK3R4, KDSR,
PPP2R1A, THOC3, GTF2E1, DNAJC17, EFL1, TBL3, TTK, TNPO1, NR2C2AP, PRELID1, FCF1, WDR12, AKIRIN2, TRAPPC1, HDAC3, PDPK1, COG1, TUBE1, U2SURP, MAK16, MRPS18A, WDHD1, NEDD8, VPS25, ELP3,
POP4, MTPAP, CCNH, DHX16, SDAD1, ELOC, WDR33, CARS1, GAK, PPP1R12A, GFPT1, MCM6, PTPA, NRDE2, DDX11, OGDH, PPA1, DHX37, AFG2B, MFAP1, EEF1G, ZBTB35, ENY2, CFAP298, CCND1,
CDIPT, TUBGCP3, FOSL1, STRAP, RPL18A, RAD17, UBE2N, TRAPPC5, RPTOR, RPN1, CCT5, PMM2, RNMT, AIRIM, CIAO3, HCFC1, CCNA2, KANSL1, AAMP, UTP20, BRAT1, UQCRC1, ATP1A1, MRPL4, DONSON,
GEMIN5, GEMIN7, DICER1, DDX41, SEC61B, ISY1, MRPS21, SAFB, BCLAF1, SMC2, NCAPH2, SEH1L, PGM3, CHORDC1, HNRNPH1, QARS1, WDR43, DDX59, ATP5PF, PAXBP1, ATP6V1H, UFC1, DNM1L, POLR2I, PSMD3,
POLD3, ACTR3, SNRPB2, TNPO3, MED22, RPP14, LEMD2, CENPK, POLR2L, FDX1, SBNO1, SLC4A7, XRN2, PGK1, TCOF1, EIF3F, TTI2, SNAPC3, DHX8, CENPW, NELFA, BRD2, FARSA, URI1, DCPS,
RPS5, NGDN, PMVK, CDK9, FEN1, BMS1, RPUSD4, CRNKL1, RBM19, POLA1, PGS1, SEC63, UTP15, AFG3L2, PSMA1, INTS4, ALG6, SLC35B2, RPS15A, UTP18, NCAPD3, BRIX1, ZNF559, DHODH, GET1,
RRM2, VIRMA, TEDC1, NAPA, FSAF1, ALG1L1P, RBM14, MCPH1, TRMT5, NHLRC2, NUP54, POLR2C, RPL19, RPS18, EXOSC7, EIF3G, ZNF335, WDR7, HARS1, KANSL3, ATP6AP1, MTG2, BRF2, LIN52, MED26,
RAB6A, MASTL, COG3, C19orf25, MYBBP1A, RPS29, MRPL47, RPL13A, RPN2, ZCCHC9, CTNNBL1, RBM17, RARS1, SFSWAP, PAM16, CDC42, SUGP1, MTOR, WDR70, ALG13, DHX36, SKIC8, CTU1, NOL9, AP2M1,
RMP64, SETD1A, NRBP1, NARS2, EIF5A, GTF3C2, POLE3, WDR3, SMC3, AQR, SSBP1, NUP93, CMTR1, USP39, MPHOSPH10, TOMM40, LTV1, SGO1, RPP21, DNTTIP2, WDR24, RPLP2, ATP6V1C1, RBBP5, ZBTB17,
NKAP, CIAO1, LIN37, ATP6V0B, BANF1, SLC39A10, LSM3, UVRAG, ENO1, TSEN15, VMP1, INTS1, TEX10, SRPRB, YARS2, TOMM20, PWP1, RBM10, ELOF1, EIF5, MCM3, AP2A1, SF3A3, CDK7, RBM33,
ESS2, DHX9, ESF1, CEBPZ, FCHO2, TTI1, TIAL1, CENPA, ORC4, CENPE, SF3B1, BUD31, SUDS3, TSG101, SF3B2, ATP6V1G1, SF3A1, ANAPC2, POLR1A, SLC35B1, URB2, SMC6, RBBP6, POP7, CDCA8,
RPS15, ZFP36L1, GTF2F1, DOLPP1, TUBGCP6, UGP2, LSG1, MRPS25, DLD, CENPO, PPP1CB, EMC2, HAUS7, DYNC1I2, EIF3E, UQCRC2, USP37, TTC4, XPO1, POLR3E, MRPS22, ALG14, PSMD7, CAPZB, DYNC1H1,
PRC1, TAF1, PRPF40A, TUBA1C, PFDN6, GTF3A, ZNHIT2, ZNHIT1, WBP11, OPA1, CDC73, GTF2H2C, ELL, SYS1, LETM1, NUP160, RABGGTA, DHX29, SEC61A1, GLRX5, SPRTN, PTCD3, IPO7, AHCTF1, GET3,
TBL1XR1, U2AF2, PARVA, CHMP5, ANAPC4, SCO2, NUS1, BNIP1, CTU2, NSMCE1, VBP1, MVK, EMC3, LARS2, INTS3, MRPS12, DPH6, POLR1E, COX4I1, PICALM, SAE1, PCBP2, THAP12, SDE2, BAP1,
NOB1, DCP2, CDT1, UBA5, SLC11A2, DDX23, YJU2, TP53RK, EFTUD2, USPL1, TMED10, COA7, PSMB6, PSMB7, NAA25, DOHH, KRR1, RFC4, KANSL2, MRPL55, SRF, PCF11, CSNK2B, CTR9, TIMM44,
TM9SF2, SKP1, BCCIP, GAR1, CYB5R4, CTC1, VMA12, ADSS2, RPSA, PQBP1, TRAPPC11, NUP107, EMC7, TIMM9, RPL4, SLC35A2, ABCF1, SNRNP27, ZBTB11, ADAT2, KIF18A, NUP155, EIF2B5, MRPS14, RPAP2,
CDIN1, MAPRE1, HGS, MRPL36, MCM4, RPIA, MSTO1, GRB2, KIN, RPL24, PSMC6, PNISR, NUP205, GLRX3, ANAPC5, FARS2, POLR1G, DCTN2, SEPHS2, MCRS1, CDCA5, MAGOH, CIAPIN1, TEAD3, RPL31,
CENPC, MRPL17, PKM, PARS2, EXOC3, EXOC2, NBAS, NOPCHAP1, DNAJA3, ING3, PABPC1, RPL26, VPS37A, MFN2, GTF3C4, PCBP1, EXOSC6, RIC1, CRCT1, GINS3, FAM32A, SRP9, GEMIN2, TUBGCP5, AIFM1,
SNAPC4, CENPQ, PITRM1, ITGB1, ZC3HC1, TSEN54, FH, TAF2, TXN, PDGFD, ACTB, TRRAP, RPL6, ZNHIT3, NPAT, RPS24, ERCC2, MRPL38, CCDC152, MRPL42, NOL7, UBE2H, DHX33, NUMA1, PRUNE1,
NOM1, NSA2, TRPM7, STIL, MED18, RPL38, WDR74, SNUPN, PTK2, NOP9, RPF1, PGP, NOL12, H2BC4, EXOSC3, ZRSR2, MED30, MPDU1, EIF1, XRCC2, TSR1, RAB10, PISD, RNPS1, NDC80,
SLC25A26, PMF1-BGLAP, RPL15, RPP30, HUS1, TBCA, RIOK1, NPM1, SEM1, RPL32, HSBP1, RPS14, RPL5, PSMC1, RPL7
